# CRCGN017_MCF10A.WT.HP_24H:H07

Organism: Homo sapiens
Source: Harmonizome dataset Carcinogenome Chemical Perturbation Carcinogenicity Signatures
Set type: small molecule perturbation
Association: gene-small molecule perturbation associations by differential expression of gene following small molecule perturbation
Measurement: gene expression by L1000 assay

p-rosaniline.hcl 100.97 um perturbation at 24 h in MCF10A.WT.HP (Carcinogenome)

Increased expression (1000):
HMOX1, OXSR1, MCOLN1, TXNRD1, CHIC2, KLHL21, ANKRD10, PMAIP1, CXCL2, KCNK1, LIN37, ATP6V0B, PHKG2, INPP4B, ADGRE5, DUSP14, KHDC4, KLF11, TRIB1, ATP1B1, SLC3A2, ZNF318, H2BC12, UBQLN2, NPC1,
YIPF3, FOXO4, CEMIP2, FYN, MAP1LC3B, ZNF212, IGF2BP2, PDE2A, ATF3, TERF2IP, PPP2R5E, IL24, CDK19, MAFG, TIMP2, SPSB3, ZNF165, VGLL4, PPP1R15A, SYNE2, NAA60, SQSTM1, CD55, STK10, ARHGEF2,
ZNF263, HBA1, TICAM1, GDI1, BTG1, MAP2K3, IL1B, RRAGC, RELB, H2BC6, ZBTB39, SLC38A2, GJD3, LOC105379278, KCTD5, VSIG2, PHF1, CDC34, TERF2, GSTM2, AMOTL2, MTHFD2, NR1D1, DNAJB9, C2CD2L,
SMIM40, RIPK1, GFOD1, NUP58, TCEA2, CDKN2AIP, IP6K1, H2AC19, WIPI1, HSD17B6, FBXO7, ATG101, SSBP3, IER3, SLC22A1, H2BC21, RABGEF1, LITAF, PIP5K1C, SIRT1, DEFA3, RMC1, BICRA, GCC1, AOC2,
ATF4, ANKRD12, RAB7A, PPP1R13L, PSPC1, BPI, ARC, LOC128125814, FBXO46, SLC35F2, ZC3H12A, HIVEP1, NCOA3, XAB2, ATP6V0D1, SAP30L, ZNF354A, PTPN1, FCMR, BAG6, TJAP1, MMP23B, IL1RAPL1, DUSP8, VAT1,
AFF4, ARHGEF26, PLPP6, NRDE2, IRF2BP1, SYTL3, TRIB3, MYBL1, CSRNP2, C6orf89, NEUROD1, HDAC5, ABL2, XIAP, H2AC6, DDX43, TWNK, ZNF778, RUBCN, DUSP4, EDEM1, UFM1, SLC30A1, HBP1, TP53BP2,
MMAB, GPR22, SERINC1, JOSD1, HSPBAP1, PLA2G15, PYHIN1, CYTH1, CENPQ, IGF2R, AANAT, BAZ1B, GABARAPL1, TFE3, PTGS2, NFKBIB, SLC7A2, CELSR3, ELK4, SSTR2, STX1A, CENPT, SLCO4A1, BMP2, MAPK8,
NFE2L2, GYS2, FETUB, LOC102724652, ZBTB6, CLDN4, GATAD2A, OTC, ADO, KCMF1, KCTD13, CXCL1, STK38, STX5, VCPIP1, BSDC1, ARHGEF18, ZNF549, BFSP2, CSGALNACT2, PPARGC1B, PPM1D, PCDHGA11, OSER1, SHMT2,
UCN, CDPF1, TIGD6, DMWD, TBPL1, EIF1, CAMTA2, CHD1, CXCL6, AVPI1, SLC4A2, RAB30, SLC25A44, AP4E1, MXI1, RHBDF1, FEM1C, OSTM1, NGFR, CDKN1C, OTUD4, MARCHF8, RNF44, H2BC17, ETS1,
TUT7, SNIP1, TLE1, FAM120C, PAF1, FEM1B, DGKI, GMEB2, AFM, PLAUR, ZBTB3, MGRN1, PRDM1, FEZF2, RYBP, DEFA4, TFAP2C, DCP1A, MBNL2, H2BC4, LCN2, CHRNB4, TAS2R13, SDC4, KBTBD2,
MYL9, SERPINB7, YY1AP1, ZNF227, BIRC3, MUC4, PTPN21, H2BC3, SEC24B, RPA4, CALCOCO1, KANSL1L, GTPBP2, TBC1D15, CHIT1, SOCS2, KDM6B, CDC42EP2, GID4, MMP3, TLX2, SUV39H2, TENT4A, RFPL1, IER2,
THAP9, GSDMB, CXCL3, TNFRSF17, HSD11B1, RCE1, GTF2IRD1, TRIM23, MORC1, ANKRD11, CELF1, CEBPG, PAGE1, LIPF, TRIM58, NAXD, ADAT1, AGBL3, MARF1, TEX12, MACO1, ASB1, COQ8A, PLA2G7, ARID3B,
CYP7A1, MEF2B, PLEKHF1, ZNF674, RNF19B, IFNA1, KLC3, ZNF232, NDEL1, MINK1, PPEF2, ZNF345, SUPT5H, STEEP1, SH3TC2, TRAM2, FASTKD5, WBP4, IFRD1, KLF4, ZNF225, IRF1, ING1, SERTAD3, ZNF780B,
FZD7, TNN, DCP2, NFKBIA, CNPY3-GNMT, ZNF385D, MIS18BP1, RCVRN, TRIM8, KDM7A, FAM135A, ADAM2, OSBPL11, ACTN4, TGIF1, KIF24, HIC1, ZNF222, CIRSR, GLRX, DCHS1, FAM13B, CSF2, SPO11, ULK1,
CEP97, IMPG1, PDXDC1, PIM2, H1-2, TEAD3, SEC24A, ATOSB, NEDD4L, CHAC1, MAGIX, CEACAM8, BACH2, NRF1, H2BC11, PKD2L2, SEMG1, TUFT1, BIRC2, TCP11, ZNF492, CBLL1, RANBP10, ERO1B, SLC31A2,
IL7R, USP12, ZNF143, AIRIM, ZFAND3, PF4V1, FOXD3, MKRN1, GSK3B, LOC127933115, CLK3, FAABTP, CCDC144A, GNGT1, NR2C2, RHOF, ST8SIA2, MAPK4, TBCC, RBBP6, FIP1L1, SLC28A3, RNF24, PLEKHO2, GCM1,
WDR26, GNAI1, BRD1, CLN8, ZDHHC7, TIMM22, QPCTL, ACTMAP, TAF1A, ANGPTL3, SPI1, KCNE2, ZNF442, SEC62, GPATCH3, OR11A1, CNTNAP3B, ZNF81, WDTC1, KRTAP9-9, GADD45A, ASNS, NKIRAS2, MFSD12, LARP6,
ZNRF2, MNT, TBC1D17, FUT1, PDGFA, ATXN7, BRDT, TNFAIP8L2-SCNM1, LOC122526780, SLC25A31, RAP1GAP2, TAS2R7, DERL1, NHLH1, IL11, CTRL, MED9, UPP1, JUN, GSC2, PTPN12, SBSPON, LRFN3, FZD8, ADAP1,
KNL1, DAZL, ZNF557, IL5, IFNW1, CEBPE, SLC38A7, SLC49A3, H3-4, GTPBP10, SART1, ELF2, MS4A3, MIER2, ATXN3L, PHF8, TNFAIP1, UBXN7, ASCL2, ADRA2A, H2BC14, KCNV2, CAMSAP1, ALAS1, PI3,
CSF3R, AGPAT4, NEUROG2, ZNF780A, TET3, ITGA1, ZFP36, C2CD2, GARS1, NEUROG3, B4GALT3, IFNA8, HSPA13, MAP7D1, GATA2, HECTD3, SPICE1, CYP1A1, YPEL5, CYSLTR1, CCDC121, P2RY4, AGO3, RNF113A, USP36,
AXIN1, TSC1, ZNG1A, JUND, BBX, H2AC7, DAPP1, PDE9A, TSBP1, CEP152, CCDC88C, IFNA5, PAPOLB, DGKD, BRSK2, KDM4B, POM121C, PYGO1, IRX4, TMEM59, INPP5K, SEMG2, GPR50, CTNS, ANP32D,
UCP1, PGM5, BDKRB2, IL6, TFIP11, DYRK3, GAGE8, SAGE1, GLP2R, IKZF3, LFNG, GNRH1, CUTA, SAV1, SGPP2, FGF16, ZNF362, INTS6, PIAS4, SLC6A9, TBR1, PPP2CB, CYP27B1, GCM2, DOC2A,
TTC21B, GMEB1, TMEM265, RAB20, SPATA1, RBM22, MAP3K3, MAFF, SPSB1, PTPRR, LIF, OCLN, SSX1, SPATA2L, KATNIP, FBN2, CDH9, KIAA0040, ATG2B, AQP9, HCRTR1, COL9A1, TMEM127, RAP2A, FAM204A,
SDC2, NR5A1, ACOXL, TESK1, PLEKHH3, IRS2, NT5DC3, FSCN2, WBP2, HAO1, ZNF574, NPBWR2, ANGPTL2, VPS50, PLEKHM2, DRD1, CANT1, ARID3A, PRKRIP1, SERPINB8, CRY1, CTAGE1, POU6F2, PRAMEF10, CLDND1,
F13B, G6PC1, LRRTM2, ZNF771, LOC100996750, CLMN, SIPA1L3, CRYBA1, TRIM49D2, LGALS4, UBE2G1, CRLF2, DHX8, CCL20, PDE6C, PLPP3, RBM6, MECP2, PPARD, BLK, SARS1, PANX1, SLAMF7, OSGIN2, BTNL2,
HOXC13, DAZ2, DKKL1, CCL14, STX4, ZNF682, TLL1, MITF, RBPJ, NPVF, ZNF157, ZCCHC2, ADAM21, DRD3, CNGA1, PLEKHO1, PSEN1, TES, CARS1, ZNF764, NT5E, ZNF214, ATP6V1D, STXBP5L, GNL2,
POU1F1, ZNF234, RNF5, KRT36, ZNF749, RB1CC1, MAPK7, PNPLA2, GLRA3, GNG13, TAS2R10, LEFTY1, DCC, ZNF440, PHF20, THPO, DNASE2B, SHISAL1, PIGL, MIMS2, ATG2A, KLF13, GNAT2, TMUB2, RAD21L1,
LILRB5, PPM1E, NACA2, DRAM1, FOXO3, CRHR2, MLNR, GABRA4, CTF1, MLLT1, PPM1B, ISG20, PI4K2A, FAM13C, CCL3L3, MAP3K14, BTC, MTCH1, CCN5, ZXDA, ZXDB, SLC5A2, HGFAC, CDKN1B, GUCY2F,
ZMYM5, ICAM5, DUSP5, IFNA2, CCDC71, TMEM39B, EPHA3, PPIAL4H, PDE6H, ABCF1, HRK, E2F3, PLGLB2, IRF2, AIFM2, NDE1, H2BC9, NEMP1, OR2F2, GSG1, OR7A10, HOXC5, BEGAIN, NAB2, DMPK,
ADGB, ZHX2, ZBTB33, AKAP5, WIPF2, WDR45B, TNFRSF10D, PRR14, UTP14A, DVL2, DNAJC6, ZNF80, MAGEB3, ZNF215, CLASRP, RXFP3, KIAA0408, DNAJB4, PITPNM3, AIPL1, SOX14, ACSM3, DCSTAMP, FCRLB, INTS15,
PDE12, TAF5L, PBOV1, OR1D4, STON1-GTF2A1L, SERTAD2, KLHL26, GPATCH1, ZNF787, AMELX, TERT, TNFSF15, TRIO, SLC9A3, CCDC186, EPHA2, ST3GAL1, PAQR5, ADGRG3, EIF5A2, OR1E1, UGT2B4, SLC5A3, ZNF407, GPRC5C,
ZIC3, CPA1, CYTH2, SMAD3, TOR1B, CCNJ, SEMA4C, CNGA3, CAB39, RAVER2, PGR, PPP4R4, ACSM1, TJP1, LDHAL6B, HAPLN2, ZNF154, MROH7, N4BP2L1, PJA2, LOC124907012, NIPBL, CTCF, ARL8B, SLC25A30,
SLC10A1, OMP, ZNF500, HERC4, AZU1, UTP3, ZNF675, CCNL1, CCNG2, DAO, DRAP1, KRTAP2-3, JPH3, SMARCA5, CRX, DNAJB2, CETN1, GRIK3, PDE10A, CNOT6, NXPH3, CACNA1C, NHLH2, SLC17A2, ZBTB22,
ACVR2B, ZNF711, PXDC1, F11R, TTI2, TESK2, EPHA7, WBP1L, B3GALT2, PRDM9, ZFP36L1, ZMYM2, MTMR7, DEGS1, CELSR2, RAB8B, PACSIN2, CAMSAP2, HCRT, DDX52, PDE5A, ABCA2, ULBP1, ERV3-1-ZNF117, GCNT4,
MSANTD3-TMEFF1, ZYX, PIK3CA, NOP53, JPH2, NKX3-2, STXBP1, GP6, VPS37B, ZSCAN12, BEAN1, SCRT1, KDM4D, VPS37C, PEA15, FBXL18, CT55, FOXJ3, CHD6, ABCB11, ZNF34, FUT9, PNOC, TMEM156, HYOU1,
MMP10, NSUN7, TULP2, SMG8, ZNF257, CCNO, CNOT4, LY6G6F-LY6G6D, OGA, LGALS13, GADD45B, SPRED2, QRICH1, TRIM49B, OR2W1, BCL7A, LOC128031832, TRAPPC10, PCDHA6, CCN6, ATP6V1C1, TAS2R4, EXO5, ENTPD1, TMEM158,
SFSWAP, PSMC3IP, NVL, GAN, ZNF254, RBMY1J, ADRM1, ZNF460, DNAH17, HAUS6, YIF1B, NRBP1, SRF, CLIC4, BRWD1, PAPOLG, TNFSF18, IST1, RNF41, SPAG9, MMP1, CCL7, MATCAP2, FAIM, PCK2,
UBQLN3, PRR14L, ELL, PIK3CG, CBX4, PALM, MCHR1, MAPKAPK2, KRT34, AMH, DIAPH3, CUX2, UGCG, CRK, IL17RA, BCL7B, PTTG2, ABHD6, OR2J3, UBE2D3, TCEANC2, TMOD2, CDIPT, CLTCL1, PAX8,
RPS6KB1, DGKB, RBM38, NDC80, LIN28A, GOLT1B, OVOL3, CALU, BRD4, CTBP2, CLIP2, LPA, HAUS3, LMO1, HBEGF, KRT12, MBTD1, MUC3B, TMBIM1, IL1A, YAP1, EIF2AK3, B3GALT5, ZBED4, ARPP19,
ZFY, GAGE1, NAV2, MYRIP, LIFR, SH2D3C, ALAS2, PGPEP1, MICAL3, CNKSR2, KCNJ4, LEP, TGFB2, KCNG1, BRIP1, TMC7, KRT75, YOD1, GNRHR, SKIL, ZNF471, SPTAN1, LONRF3, NPHP1, EDN1

Decreased expression (1000):
PSMG1, OXA1L, UQCR10, ECD, POLE2, INTS3, FABP5, LDHD, MSMO1, C2CD5, IARS2, CRYZ, PCBD1, TARBP1, C1QBP, MRPL19, MRPS16, MAPK13, NIPSNAP1, PCCB, ISOC1, DERA, SDHB, NDUFA9, PARP1,
CHMP4B, GFUS, ETFB, ZDHHC6, PYGL, SKIC8, AKR7A2, FKBP3, IGFBP7, GSTA4, HSD17B10, HMGCS1, GTF2H5, TSPAN6, OXCT1, GTF2A2, BZW2, DECR1, HOXA5, MSN, PPIC, NT5DC2, HDAC2, GTPBP8, SDR39U1,
RMDN1, GET1, NUBPL, ANXA7, SCCPDH, GALE, MRPL12, HSPB1, IPO4, DHRS7, CCT5, ALDOC, CBR1, PAFAH1B3, TXNDC9, WDR12, MGST2, SKIC2, COA4, CREG1, HERC6, ASH2L, DMAC2L, TRAP1, TP53,
SCYL3, PGAP2, DHRS4, ATP5IF1, ATP5MC1, NNT, PHKB, NFU1, DCK, B4GAT1, SSBP1, CENPX, USP14, RSU1, ELAC2, SNRPE, BLVRA, PRMT5, SNRNP25, TP53RK, DYNLT3, TTC27, SAMM50, NDUFB6, MRPL15,
PSMB5, IDE, STUB1, CD34, SCGB1D1, AP1B1, PLS1, PCNA, DNAJC15, TMEM14A, CPNE3, NUP133, MRPL3, HADH, ANO10, MPZL1, RBKS, NME4, TSEN2, HSD17B11, PNPO, PPA2, PDSS1, APOO, ALDH9A1,
MDH1, FOCAD, NMI, SLIRP, ST20-MTHFS, DLAT, TRIM6-TRIM34, HS2ST1, NDUFS1, ZDHHC24, ADSL, MLLT11, PDCD5, VRK1, POLR2I, BCS1L, FDFT1, SOAT2, COMMD8, PRMT3, RPP40, HMGCR, TIMM8B, MTG1, GATD3,
ACOT8, MRPL16, NME1, TMCO1, FPGS, ASCC3, NLRP2B, MAPKAPK3, CENPS-CORT, MRPS7, CLNS1A, AKR1B1, COQ9, ARFGAP2, CSE1L, DGUOK, DHCR7, PHKA1, NDUFS3, MRPL46, ATRAID, MRPS35, ACY1, PLOD1, CCT7,
PIP4K2B, FXN, THYN1, ATP5PB, HSPE1, PLSCR1, IMMT, NSMAF, SDHAF3, GNPAT, STK25, NDUFA8, HDGFL3, PTCD3, CHAF1B, PCYOX1L, HIBCH, TMEM135, TMEM168, ITGAE, NIPSNAP2, MRPS33, RIDA, GTF2E2, MINDY1,
TIMM9, SDHD, CCNC, STOML2, ACTA2, BBS4, ELP4, GADD45GIP1, SNUPN, ACLY, DDX1, PSMB8, MRPL23, WDR77, TUSC3, CBR3, CTSL, PCLAF, SRSF3, MAGED1, EXD2, SESN1, NUP205, MRPL58, CETN2,
STAMBP, FARS2, COX5A, ADCY7, SLC35B1, NDUFA7, NEDD8, RPA3, MTERF3, ZNF83, ACP6, SPARC, SRP9, ATP5MC3, LDHB, TOM1L1, MTX2, TMED3, SNRPA1, MYCBP, SNRPD3, ZWINT, SNX7, PFN2, ABHD10,
ATP5MJ, UCK2, DCPS, MTIF2, BCKDHB, BEX3, DENR, TEFM, CHEK1, HPRT1, PSMA4, GCSH, PCYT2, NIT2, MELK, GYS1, AMDHD2, ARID4B, UROS, DHRS11, PMS1, ATP5F1C, SNX17, MEMO1, COX7A2,
THTPA, SLC9B2, GGH, SPAG16, MRPS14, IFI44L, PSMA3, VBP1, PGAM4, POLR2F, CBY1, ABHD14A, ALDH1A1, PTS, TMEM50A, SH3D19, DDTL, TCTA, GLOD4, PON2, PSIP1, TSPAN13, RBP1, EIF2B3, TMEM109,
ANAPC1, NARS2, ORC3, NDUFB3, CSTPP1, PPIE, IDH3A, ARFIP2, NSDHL, FASTKD3, SUCLG2, RWDD1, HLA-DRB3, WDR73, ZNF32, UBE2NL, HAUS4, NDUFA10, IBTK, SMYD3, TRIP13, HEATR3, PXMP4, SLC30A9, TOMM34,
LRPPRC, CSTF3, OSGEP, RBBP7, TOMM22, PEX3, TTC12, SNRPG, SLC37A4, EHBP1, LOC128966570, TEX261, HSDL2, SRSF8, MRPL39, NUDT6, CCDC90B, IFRD2, RTRAF, HSD17B12, DECR2, DNPH1, MRPS22, MLH1, SLC25A12,
METTL17, SNRPF, LAPTM4B, POLA2, GTPBP6, CCT6A, PSMD1, FZD6, PDHB, ALDH18A1, POLDIP2, GGCT, NDUFAF3, DDHD2, DDOST, COA3, FASTKD1, RGS1, NUP37, CCNA2, GINS2, GMDS, COPS5, NAT10, PHYH,
MRPL9, PITRM1, ERG28, VDAC3, MCM6, CZIB, MRTO4, PIGF, TXN2, COG2, PSMA1, MRPL17, B4GALT7, PLCB3, TIPIN, ELOVL6, RCC1L, NDN, FAM114A2, PEX7, COX16, ATP13A2, EIPR1, MLST8, CCT4,
MPHOSPH10, RABGGTA, NDUFB1, PYCR3, SPG21, SELENOW, LBHD1, POP5, PRKDC, TMX1, PRDX4, CYREN, THAP12, FBXL4, SLC2A6, P4HA2, HIGD1A, APEH, AFG3L2, MPPE1, TPD52L1, HMGN3, PARL, ATP2C1, COG4,
NUDT18, SDHC, SLC41A3, VTA1, COL3A1, CGREF1, MX2, CTPS2, TSPYL5, UBA3, PIGP, TUBGCP5, QDPR, SEC23A, ARMCX5, HEBP2, GOLGA6L9, MXRA7, LRBA, KAT2A, POLR2G, PLGRKT, VWA8, FAHD2A, IDH1,
GMPR2, GPN1, RPL26L1, SLC25A11, PXMP2, AGK, ATP5PO, PAXIP1, OGFOD3, CASC3, B9D1, NT5C, SRP54, CETN3, ESD, SLC35A3, ABCD3, ERBB2, ATP5F1A, NAE1, SUOX, COL1A2, SMARCD3, NDUFB2, DUT,
SYPL1, ATP5PF, DUS1L, ANAPC15, DNAJC9, LGR4, COQ3, MRPS27, DPP3, ALDH3A1, EXT2, GRSF1, NDUFB5, HOXA10, STMN1, RALB, SIRAL2, ARFRP1, LGALS3BP, HSPA14, RBBP4, ANPEP, MFF, ERO1A, U2AF2,
TXNRD3, SNX24, POLR2M, MRPL11, SIGMAR1, PSMC6, PAAF1, OXSM, PTDSS1, CPVL, PIR, NENF, MPHOSPH6, SLC35H1, ACACA, DHFR, CCNB2, STEAP3, GYG1, ANP32E, COPS4, TOMM6, TRAPPC12, SELL, PRPS2,
INTS14, TFB1M, LSM2, UBA5, LAD1, ENOSF1, CDC123, SCFD1, ALG8, BATF3, TATDN2, PSMD14, PMVK, PPP1R14B, ADH5, TIMM13, IDI1, AIFM1, ACYP1, FAAP100, GALT, CLUH, PCYOX1, ATP5F1D, NEK9,
RBMX, MRPL40, TMEM126B, RUSC1, PARP2, UQCRC2, MOCS2, AAMDC, IVD, HDHD3, DDX60, CYCS, POLR2L, TIA1, SQLE, COX15, UBA7, TIMM10B, SERPINH1, CTSH, KANSL1, NPY, DEF6, ARL2, CDCA4,
HCLS1, MRPS15, ARHGAP1, AGMAT, MYL6B, CYP20A1, CA9, SLC38A6, TTC19, MPV17, PPP1CA, STAC, CNDP2, VCP, ERMP1, AKT1, MCM4, SNRPD2, RWDD2B, SEC11A, PPP1R9B, NDUFS8, TCTN1, RUVBL2, AASDHPPT,
EAPP, ZNF692, PRPSAP2, GPC3, AKAP7, TRDMT1, ECHS1, DHCR24, UBB, TRMT5, UGGT1, TRMT61B, OXLD1, RUVBL1, RTCA, TUBGCP2, CIB2, MAD2L1, CDH4, BAALC, SUPT16H, CCNG1, UCHL5, HDAC1, IFT57,
SRMS, FIBP, APRT, OLFML3, TM9SF1, SLC16A4, GPAA1, FUT8, COQ2, IFI44, TSPYL4, GMPPA, PHB1, MAP3K6, PRSS2, HLTF, HSPD1, COQ4, TBL3, BORCS8, MTCH2, PSMB3, LANCL2, LRIG1, NAA10,
GCFC2, AGPAT3, HSD17B7, DIABLO, MDFIC, AKR1C3, ZNF226, PIGH, DARS2, SCD, LSM1, POLR3K, BDH1, MNAT1, SEC61A1, MCM5, NUCKS1, PLEKHJ1, LAGE3, SLC39A4, PUDP, RPS15, LSM3, ITGB1BP1, ECHDC1,
RRM1, ELAVL1, ITM2A, DHX29, SMYD5, BABAM2, BOP1, RWDD3, ADORA3, DGKH, INTS8, EIF5, DET1, HDDC2, GSR, TBCE, PNN, MYCBP2, SGCB, QTMAN, MRPL33, TRIM22, TRMT11, ANAPC5, NDUFS6,
CYP2W1, ASF1A, UQCRC1, CARMIL1, MTREX, EBNA1BP2, PNPLA4, LMO2, MYO5C, CDK2AP1, BST2, CD58, DNAJC24, PCDHB16, NUTF2, RPS4X, MRPL42, GPS1, TIMM23, LXN, PPP2R1A, TMBIM4, VPS33B, CRYGC, CHMP6,
TRIM32, CLPP, ABCF3, ELP5, PRCP, FAM216A, GEMIN2, LCMT2, CEP15, DPH5, BIRC7, TRIM25, PFAS, ANK3, CASP6, NCKAP1, NME2, RPL30, PIK3R1, ANXA2, MTHFD1, GLO1, MAP3K4, LRPAP1, ALG6,
PROS1, SERPINB6, NDUFAF1, SRSF2, SNRPN, PSME1, ATP8B2, PTPRM, UCHL1, SEPTIN8, APEX1, TENT5A, HACL2, SLCO2B1, PLEKHB1, RPRD1A, MAIP1, FDXR, RSAD1, JMJD7, ELP3, UNG, PDHA1, MCTS1, NAP1L4,
HEY1, TMEM177, MVD, VANGL1, MAN1B1, ERH, NDUFA1, ENG, GALK1, LAMC1, LSM7, LAMTOR2, MPC2, CCL13, EMC9, INTS13, DARS1, METTL18, SUB1, IFITM3, GALNT2, RRS1, TRAPPC4, TMEM9B, NUDT9,
VPS28, FANCI, TCERG1, ACOD1, NDUFB7, VIPAS39, USP39, SELENOT, GOT2, TCP1, MAN2B2, CASZ1, SPA17, DOCK2, MSRB1, AP5M1, PDLIM2, APIP, RPS10, SRBD1, GSTP1, IL13RA2, PEX2, SMYD2, TUBA3C,
SMU1, SCG2, LRRC59, GATB, NDUFAF4, S100A14, HMGB3, CIRBP, ECI2, SPTBN2, KIAA0586, STN1, NAAA, TRIM44, PES1, PIGO, IFIT1, ASF1B, UQCRFS1, DCTPP1, MAP7, LOXL1, HNRNPA3, CAAP1, LSM4,
RPS21, EPHX2, TMEM267, BLMH, PTDSS2, MANSC1, TMED10, TSPAN14, CDK4, NTAQ1, PDS5A, DAPK1, TPGS2, DTYMK, CYP51A1, RPL36AL, NDUFAB1, POMGNT1, BMS1, EXOSC8, CDH2, YIF1A, MS4A6A, MECR, CACYBP,
TRIAP1, SLC25A2, DPY19L4, TARBP2, ASAH1, IFT46, PSMA6, MRPL35, TM2D3, PMPCA, BTN3A2, FADS2, WDR18, BBS1, SERPINE1, ZNF606, PRMT1, NTM, COMMD9, VRK2, PRAF2, TAF9B, KIFAP3, SASH3, HNRNPA2B1,
PRKAR2A, SIRT3, DAD1, ICE2, TPM1, PLAC8, IDH2, RAP1GDS1, KDM1A, C1QA, THBS2, TMEM134, COQ6, COX6B1, EPHB2, DLGAP5, ARL5A, NELFCD, IMPA2, INTS9, ARL10, TNS2, RPS18, PPP4R1, MCM3,
PSMB4, ENDOD1, NCAPD3, RBM23, POLD4, SARS2, PSMC1, RPS23, CLPB, NINJ2, UQCRH, CRIPT, SLC25A10, UFL1, BTBD1, TMEM14B, DCAF6, FLOT2, ZNF33B, IARS1, NUP210, ARPC1A, DNM1L, SYK, ADNP,
PAGR1, DUSP11, MRPS2, CCT3, SPDL1, CST3, GPX7, POLR1A, BACE2, FLRT2, GAMT, SLC22A3, DNAAF2, HMGXB4, DCTD, ARL6IP4, ATP5ME, HARS1, MOGAT2, IFI35, TTC31, GUF1, ACOX1, HMOX2, PKD2L1,
COX5B, EEF2KMT, POLR2E, DDIT4, UBE2V2, COMMD10, RPL41, RDH11, VWA1, RPS3A, NHP2, SRSF7, TINF2, RRP7A, RPL23A, P3H3, AGPS, BAD, NABP2, ECI1, RNF170, BCL7C, APH1A, CAV3, MRPL30
